# AD-82-AM64_10uM

Organism: Homo sapiens
Source: Harmonizome dataset NIBR DRUG-seq U2OS MoA Box Gene Expression Profiles
Set type: drug perturbation
Association: gene-drug perturbation associations by differential expression of gene following drug perturbation
Measurement: gene expression by RNA-seq

Dose=10uM (Novartis)

Increased expression (5):
- RPL34 (ribosomal protein L34)
- COX7C (cytochrome c oxidase subunit 7C)
- SYT4 (synaptotagmin 4)
- TMSB10 (thymosin beta 10)
- MYL6 (myosin light chain 6)

Decreased expression (1):
ZMPSTE24
